LJP005 A375 24H-GSK-1059615-3.33
Homo sapiens, Enrichr library LINCS L1000 Chem Pert

Set type: genes differentially expressed after treatment with a drug or compound
Resource: https://clue.io/

Up-regulated or higher (127):
- SLC35E2B (solute carrier family 35 member E2B)
- GFUS (GDP-L-fucose synthase)
- FXR1 (FMR1 autosomal homolog 1)
- HOOK2 (hook microtubule tethering protein 2)
- SAT1 (spermidine/spermine N1-acetyltransferase 1)
- CD44 (CD44 molecule (IN blood group))
- H2AC6 (H2A clustered histone 6)
- HLA-DQB1 (major histocompatibility complex, class II, DQ beta 1)
- GOLGA8A (golgin A8 family member A)
- PRUNE2 (prune homolog 2 with BCH domain)
- HLA-DPA1 (major histocompatibility complex, class II, DP alpha 1)
- IFI6 (interferon alpha inducible protein 6)
- EFNB2 (ephrin B2)
- LETMD1 (LETM1 domain containing 1)
- EIF4B (eukaryotic translation initiation factor 4B)
- GOLGA8B (golgin A8 family member B)
- FAM114A1 (family with sequence similarity 114 member A1)
- TCF25 (TCF25 ribosome quality control complex subunit)
- SEC31A (SEC31 homolog A, COPII component)
- ZSWIM8 (zinc finger SWIM-type containing 8)
- CDK5RAP3 (CDK5 regulatory subunit associated protein 3)
- GUSBP11 (GUSB pseudogene 11)
- BTG1 (BTG anti-proliferation factor 1)
- SLC1A4 (solute carrier family 1 member 4)
- DHDDS (dehydrodolichyl diphosphate synthase subunit)
- MLPH (melanophilin)
- PLCB4 (phospholipase C beta 4)
- NMRK1 (nicotinamide riboside kinase 1)
- LOC100272216
- LOC399491
- HLA-DRA (major histocompatibility complex, class II, DR alpha)
- ATF4 (activating transcription factor 4)
- EPAS1 (endothelial PAS domain protein 1)
- IGBP1 (immunoglobulin binding protein 1)
- XBP1 (X-box binding protein 1)
- POSTN (periostin)
- WDR45 (WD repeat domain 45)
- TTC3 (tetratricopeptide repeat domain 3)
- HLA-DPB1 (major histocompatibility complex, class II, DP beta 1)
- IFRD1 (interferon related developmental regulator 1)
- YPEL5 (yippee like 5)
- GSE1 (Gse1 coiled-coil protein)
- CSNK1D (casein kinase 1 delta)
- MAGED2 (MAGE family member D2)
- CADPS2 (calcium dependent secretion activator 2)
- WIPI1 (WD repeat domain, phosphoinositide interacting 1)
- COL9A2 (collagen type IX alpha 2 chain)
- HNRNPD (heterogeneous nuclear ribonucleoprotein D)
- ATF3 (activating transcription factor 3)
- GAS6 (growth arrest specific 6)
- KDELR3 (KDEL endoplasmic reticulum protein retention receptor 3)
- GABARAPL1 (GABA type A receptor associated protein like 1)
- PNRC1 (proline rich nuclear receptor coactivator 1)
- MFAP5 (microfibril associated protein 5)
- FOSB (FosB proto-oncogene, AP-1 transcription factor subunit)
- NPTX2 (neuronal pentraxin 2)
- MTA1 (metastasis associated 1)
- HBP1 (HMG-box transcription factor 1)
- TRDV3 (T cell receptor delta variable 3)
- H2BC12 (H2B clustered histone 12)
- SEL1L (SEL1L adaptor subunit of SYVN1 ubiquitin ligase)
- PARP6 (poly(ADP-ribose) polymerase family member 6)
- ASPN (asporin)
- HLA-DQA1 (major histocompatibility complex, class II, DQ alpha 1)
- RPL28 (ribosomal protein L28)
- DIAPH2 (diaphanous related formin 2)
- COPA (coat protein complex I subunit alpha)
- NPIPA1 (nuclear pore complex interacting protein family member A1)
- SEZ6L2 (seizure related 6 homolog like 2)
- TFF1 (trefoil factor 1)
- PILRB (paired immunoglobin like type 2 receptor beta)
- PLEKHM1 (pleckstrin homology and RUN domain containing M1)
- IGKV1-5 (immunoglobulin kappa variable 1-5)
- CDKN2A (cyclin dependent kinase inhibitor 2A)
- GNLY (granulysin)
- H2BC5 (H2B clustered histone 5)
- IGKC (immunoglobulin kappa constant)
- OGT (O-linked N-acetylglucosamine (GlcNAc) transferase)
- FOXO4 (forkhead box O4)
- CDK12 (cyclin dependent kinase 12)
- ST6GALNAC2 (ST6 N-acetylgalactosaminide alpha-2,6-sialyltransferase 2)
- PKD1P1 (polycystin 1, transient receptor potential channel interacting pseudogene 1)
- GSDMB (gasdermin B)
- SLC38A10 (solute carrier family 38 member 10)
- EEF1D (eukaryotic translation elongation factor 1 delta)
- LONP2 (lon peptidase 2, peroxisomal)
- YIPF3 (Yip1 domain family member 3)
- HMOX1 (heme oxygenase 1)
- RABAC1 (Rab acceptor 1)
- ERBB4 (erb-b2 receptor tyrosine kinase 4)
- NEAT1 (nuclear paraspeckle assembly transcript 1)
- ASS1 (argininosuccinate synthase 1)
- NR4A2 (nuclear receptor subfamily 4 group A member 2)
- HDAC6 (histone deacetylase 6)
- RALGDS (ral guanine nucleotide dissociation stimulator)
- CCL5 (C-C motif chemokine ligand 5)
- N4BP2L2 (NEDD4 binding protein 2 like 2)
- ASNS (asparagine synthetase (glutamine-hydrolyzing))
- DDIT3 (DNA damage inducible transcript 3)
- VPS51 (VPS51 subunit of GARP complex)
- RGS5 (regulator of G protein signaling 5)
- STX1A (syntaxin 1A)
- TRPS1 (transcriptional repressor GATA binding 1)
- NPIPB3 (nuclear pore complex interacting protein family member B3)
- TIPARP (TCDD inducible poly(ADP-ribose) polymerase)
- P2RX4 (purinergic receptor P2X 4)
- CDK19 (cyclin dependent kinase 19)
- OPTN (optineurin)
- DNAJB2 (DnaJ heat shock protein family (Hsp40) member B2)
- RSRP1 (arginine and serine rich protein 1)
- NUPR1 (nuclear protein 1, transcriptional regulator)
- KDM5B (lysine demethylase 5B)
- XYLT1 (xylosyltransferase 1)
- CBLB (Cbl proto-oncogene B)
- NOP53 (NOP53 ribosome biogenesis factor)
- PDGFRL (platelet derived growth factor receptor like)
- NPC1 (NPC intracellular cholesterol transporter 1)
- GREM1 (gremlin 1, DAN family BMP antagonist)
- UFM1 (ubiquitin fold modifier 1)
- CD55 (CD55 molecule (Cromer blood group))
- HDLBP (high density lipoprotein binding protein)
- TMPRSS3 (transmembrane serine protease 3)
- QARS
- JAK1 (Janus kinase 1)
- USO1 (USO1 vesicle transport factor)
- AGR2 (anterior gradient 2, protein disulphide isomerase family member)
- IGL (immunoglobulin lambda locus)

Down-regulated or lower (107):
MCUB, STMN1, S100A8, RPA3, NXT1, LRP4, LMNB2, ARHGDIB, PDSS1, ASF1A, SNRNP25, CSTA, ATP5MC1, TRAPPC4, SEPHS1, CDC6, AK4, MCM4, RPIA, TFDP1, SPC25, ANPEP, RUVBL1, LBR, ACOT7,
SRSF7, TGFBR2, KRT5, UBE2N, H4C3, POLR3K, PTGDS, CDK1, POLE2, MCUR1, TACSTD2, SLC20A1, GINS2, CCNF, ALDOC, MCM10, MT1X, PGK1, KCTD12, DHFR, BRCA1, FAM162A, CDC42, NDUFB6, SNX10,
EIF5A, HSPA14, SLC19A1, SLC37A4, RAD51C, TYMS, LMNB1, SRSF3, TMPO, HSPE1, DCTPP1, PTX3, DTL, HIGD1A, FABP5, CCNE2, EEF1E1, CCND3, DHRS2, ATAD2, SFN, SKP2, RBX1, LMO2, JPT1,
PGAM1, RRM2, COX7B, EBP, MYBL2, CYCS, S100A9, COX11, KIF20A, RPS11, SHCBP1, PCP4, AFP, FGFR3, CCNA2, TIMM8B, TFAM, ANP32E, VRK1, PCLAF, CLU, TNC, EIF4E, HPRT1, GINS1,
SNRPG, MAD2L1, DKK1, LAPTM4B, S100A4, CDC25A, PNP
